# ACO1

Organism: Homo sapiens
Source: Harmonizome dataset LINCS L1000 CMAP CRISPR Knockout Consensus Signatures
Set type: gene perturbation
Association: gene-gene associations by differential expression of gene A following perturbation of gene B
Measurement: gene expression by L1000 assay

aconitase 1, soluble. The protein encoded by this gene is a bifunctional, cytosolic protein that functions as an essential enzyme in the TCA cycle and interacts with mRNA to control the levels of iron inside cells. When cellular iron levels are high, this protein binds to a 4Fe-4S cluster and functions as an aconitase. Aconitases are iron-sulfur proteins that function to catalyze the conversion of citrate to isocitrate. When cellular iron levels are low, the protein binds to iron-responsive elements (IREs), which are stem-loop structures found in the 5' UTR of ferritin mRNA, and in the 3' UTR of transferrin receptor mRNA. When the protein binds to IRE, it results in repression of translation of ferritin mRNA, and inhibition of degradation of the otherwise rapidly degraded transferrin receptor mRNA. The encoded protein has been identified as a moonlighting protein based on its ability to perform mechanistically distinct functions. Alternative splicing results in multiple transcript variants [provided by RefSeq, Jan 2014] (NCBI Entrez Gene Database, 48)

Increased expression (250):
SSBP2, DNAJA3, ADO, HOPX, EGR2, MAP7, GSTM3, ITGA4, SFRP4, GBP1, GIMAP6, REEP1, CXCL10, ITGAE, GUCY1A1, LGALS13, ITM2A, SERPINI1, HLA-DQA1, DYNLL1, CPE, ANOS1, DCN, ETS2, CXCL9,
FLRT3, BEX1, RRAGA, ITGB2, XPO7, PTGER4, HNMT, DPYSL3, SERPINA5, HOMER2, MAFB, TDO2, SDC2, TMSB15A, CD93, TIMP3, CNPY3, KCNS3, S100A8, ACKR3, RARRES2, FGL2, AHNAK2, AGT, GPX3,
RNASE6, PDLIM3, PTGS2, CXCL11, CPVL, SCG5, IFI6, PEA15, ASPN, IFI44L, GUCY1B1, IL32, LSM5, THY1, SORD, ARID4A, CXCL14, SELL, ELK3, CD300A, CLEC7A, RAP1GDS1, BCAT2, IFI44, CFI,
WDR7, CRIP1, CASP7, APOL1, AEBP1, HSD17B6, RTN1, PBX3, CD99, CCR2, KLHDC3, RCAN2, TMEM176B, GNA15, DNAJC12, CCR1, LGALS2, SLC20A1, RNASE1, AZGP1, CYB5A, ADAM28, LST1, ENPP1, BEX3,
ICAM2, SPAG16, CALD1, CLEC2B, PIEZO2, LEPROTL1, FKBP1B, PFKP, TNFSF4, RPS4Y1, DPYD, CX3CR1, FRY, DEPP1, KYNU, PCDH17, ERMP1, CD52, NID1, CDC42EP3, CYP4B1, SPINK2, PLXDC1, CHST2, CNTN1,
C4BPB, NREP, TYROBP, MYH10, ANXA10, IDO1, OBSL1, RAP1GAP2, SMYD3, CHIC2, ADGRF5, THBD, RGL1, C7, A2M, CCR5, CRIP2, NUAK1, ENSA, IFIT1, MX1, MN1, MARCKSL1, LDLRAD4, P2RX5,
OLFML2A, ALB, DDX60, TAP1, ACTA2, TICAM1, TNFAIP6, HYAL1, FILIP1L, OSBPL3, PLBD1, CILP, PIN1, AKR7A2, MANSC1, HAMP, PDGFRA, THBS2, MFHAS1, CPB1, C4BPA, SAMSN1, NEFH, GIMAP4, AK4,
ENO2, BST2, LAPTM4B, NCOA3, VWF, GCH1, TM4SF1, SDS, PLS3, HTRA1, GLOD4, ADSL, PTGER2, HLA-DMB, ARHGEF3, CASP1, FBP1, CYTH1, RSAD2, CA9, SPON1, SLCO3A1, ASGR2, CLEC3B, SELENOW,
THBS1, ESRP2, NXN, COXFA4L2, CDR2L, CDH11, ESRP1, MACROH2A1, CBS, COL16A1, SLC66A2, FLRT2, STK38L, DUSP7, RPRD1A, DCK, MXRA5, WT1, HLA-DPA1, AHR, BTN3A3, EMP2, ANGPTL2, APOL2, PAFAH1B1,
CYFIP2, SPOCK2, PHLDA2, RAB25, IL1RN, SHROOM2, SPRY4, ELOVL5, SOD3, PCSK6, PID1, COL5A1, GSN, LAT2, GPC3, TSPAN13, SPRY1, MPZL2, COLEC12, ZNF395, PMM2, SMAD7, SLC39A8, GJA1, PTPRC

Decreased expression (249):
HSPB1, LTF, HERPUD1, S100P, S100A7, ATP8B1, ANXA1, ZNF721, GOLM1, BMP4, ELANE, DKK1, NPIPB3, CARMIL1, FKBP11, SYT1, KRT15, MAGEA3, CXCL5, SCGB2A2, MBOAT7, MS4A3, KRT14, KRT5, GOLGA8A,
WASHC4, HK1, ZNF160, NUSAP1, E2F2, ALDH1A1, MAGEA12, MAMLD1, CAPN3, IRS2, KRT20, SCGB1D2, PDCD4, CHD7, MKNK2, SLC26A3, CXCL8, ISG20, CEACAM1, MT1X, PNISR, STXBP2, RCAN1, CLDN8, AKAP8,
MDK, DNAJC6, TCN1, SCD, CXCL1, POU2AF1, LARS1, ZNF652, TPM2, SLC4A1, TRIM29, ATP1B3, HAUS2, PABPC3, CAPN6, PRTN3, SLC2A5, GRB14, SNAPC1, GUSBP3, SNCA, MYRIP, PTK2, MERTK, APOBEC3B,
TFF1, IL1R2, PRR11, ZNF423, GPM6B, EIF5B, OLFM4, GABRP, SLC16A1, OFD1, ALDH2, SLC12A2, ZNF611, SFN, GLA, ANO10, RARRES1, IRF4, COL6A1, SI, FBXO11, RSRP1, CCNG1, ALAS2, FABP6,
SLC16A4, SRGN, EIF3H, FXR1, GMPR, LRRC37A3, XRCC2, BBX, ANXA2P2, PRDX1, EMX2, GPRC5B, CAV2, PELI1, CAMP, YPEL5, STATH, WIF1, CSF3R, ZMYND8, GAD1, RPL14, DDIT3, NFIB, FSTL1,
GULP1, HMGCS2, SALL1, ABCG2, MID1, ZFC3H1, SIRT3, EIF3E, H2BC5, MPO, ANXA2, MAGEB2, TENT5C, DLK1, HOXB7, CFD, REPS1, CRYBG3, LCN2, SEMA6A, TCF7L2, PLCB1, EEF1D, TP63, SLC17A3,
BDNF, DIP2A, NTS, TMEM87A, APOD, SRSF5, BTG1, OAT, CTSG, HTATIP2, TRMT2B, TNFSF10, RAB13, BTG3, ADD3, TMEM243, MT1H, DAB2, PSMC2, TLK2, ERAP2, IFITM2, LGALS3, PIP, PLIN3,
FBXW12, ODAM, SPINT2, DHRS11, CD37, NRCAM, SAT1, SLC35A3, PABPC4, IKBKE, ATP5MC2, DHTKD1, COG7, ZNF44, DEFA5, TNFAIP3, EDN3, GNG12, TM4SF20, ZNF394, NANS, MYO5C, KCNJ2, PON2, SFRP1,
PPFIBP2, CHST11, COL5A2, MAGEC1, NFKB2, FNDC3B, PLAUR, TBL1X, ATF5, RHOF, AZU1, PENK, GRN, GALNT1, CHAC1, R3HDM2, LITAF, SPRR3, TYRP1, TECR, MMP12, ITGB3, BPGM, OSR2, ISYNA1,
WIPI1, ANKRD11, GREB1, PDHX, ZNF430, TLK1, MAP1LC3B, PDE4B, TST, ST3GAL6, EIF6, INSR, CTBP2, TAC1, RBBP7, ZBTB20, FGF2, ACTMAP, KIF3B, CKAP4, NASP, MME, SLC26A2, DDR2

Link: https://ncbi.nlm.nih.gov/gene/48
